BRD-U64521890_XMD16-144_MDAMB231_3_h_1.11_um
Homo sapiens, Harmonizome dataset LINCS L1000 CMAP Signatures of Differentially Expressed Genes for Small Molecules

Set type: small molecule perturbation
Association: gene-small molecule associations by differential expression of gene following small molecule perturbation
Measurement: gene expression by L1000 assay

Increased expression (41):
- HERPUD1 (homocysteine inducible ER protein with ubiquitin like domain 1)
- IGFBP2 (insulin like growth factor binding protein 2)
- CSGALNACT1 (chondroitin sulfate N-acetylgalactosaminyltransferase 1)
- PDGFA (platelet derived growth factor subunit A)
- SCNN1A (sodium channel epithelial 1 subunit alpha)
- FLG (filaggrin)
- NR4A2 (nuclear receptor subfamily 4 group A member 2)
- PPP1R13B (protein phosphatase 1 regulatory subunit 13B)
- RNH1 (ribonuclease/angiogenin inhibitor 1)
- DDX42 (DEAD-box helicase 42)
- AK1 (adenylate kinase 1)
- CENPU (centromere protein U)
- MATN2 (matrilin 2)
- SULF1 (sulfatase 1)
- HSDL2 (hydroxysteroid dehydrogenase like 2)
- NFKBIA (NFKB inhibitor alpha)
- SKAP2 (src kinase associated phosphoprotein 2)
- EMP2 (epithelial membrane protein 2)
- CEMIP (cell migration inducing hyaluronidase 1)
- SYBU (syntabulin)
- GOLGA8A (golgin A8 family member A)
- RPS6KA2 (ribosomal protein S6 kinase A2)
- IDE (insulin degrading enzyme)
- DDIT4 (DNA damage inducible transcript 4)
- PAPSS2 (3'-phosphoadenosine 5'-phosphosulfate synthase 2)
- PLAGL1 (PLAG1 like zinc finger 1)
- TSC22D3 (TSC22 domain family member 3)
- KCTD5 (potassium channel tetramerization domain containing 5)
- CDKN1A (cyclin dependent kinase inhibitor 1A)
- PBX3 (PBX homeobox 3)
- GAS1 (growth arrest specific 1)
- SIK1 (salt inducible kinase 1)
- MTUS1 (microtubule associated scaffold protein 1)
- SCGB1D2 (secretoglobin family 1D member 2)
- SCGB2A1 (secretoglobin family 2A member 1)
- ASRGL1 (asparaginase and isoaspartyl peptidase 1)
- RPS11 (ribosomal protein S11)
- PERP (p53 apoptosis effector related to PMP22)
- GDF15 (growth differentiation factor 15)
- GPNMB (glycoprotein nmb)
- 1060P11.3

Decreased expression (38):
ACTG2, ADRB2, ANGPT1, B4GALT5, BMP4, CD24, CES2, CX3CR1, CYTL1, DDX3Y, DEFB1, EIF1AY, ENC1, F13A1, FOSL2, FRZB, FST, GBP1, HAS2, HLA-DQA1, KDM5D, KRT4, MARCKS, PROM1, PTGER2,
PTGER4, RNF167, RPS4Y1, S100A9, SLC16A1, SLC2A3, SLC5A6, SLIT2, SNAI2, SPP1, TFAP2A, TKTL1, VCAN
